Gene list: RNA helicase p68_KD_GDS2152_625_mouse_skeletal muscle cells
Species: Mus musculus (genes given as human orthologs)
Database: Harmonizome dataset GEO Signatures of Differentially Expressed Genes for Gene Perturbations
Study: GDS2152
Link: http://www.ncbi.nlm.nih.gov/geo/query/acc.cgi?acc=GDS2152
Set type: gene perturbation
Association: gene-gene associations by differential expression of gene A following perturbation of gene B
Measurement: gene expression by microarray

Increased expression (241):
ADGB, ADGRG2, AKT2, ALG11, AMZ1, ANGPT4, ANKRD11, ANKRD31, ANO8, AP1S3, APOOL, ARHGAP44, ARHGAP5, ARID4B, ARSJ, ASCL1, ATP13A4, ATXN1L, AXDND1, AZIN1, BAG5, BPIFC, CA13, CAB39L, CAMK1D,
CAPN15, CAPS2, CASP14, CCDC102A, CCDC126, CCDC158, CCDC62, CDK2, CEP44, CHMP5, CIMAP1A, CINP, CLCA2, CMC2, CMPK1, CNBD2, COL8A2, CP, CREB1, CRTC1, CSTF3, CYP4F22, DDIT3, DDRGK1, DNAAF10,
DNMT1, DRC11, DYNC2H1, EEF1AKMT2, EEPD1, EFL1, EFNA2, ELOVL7, ENPP1, EPSTI1, ERCC6L, ETV5, EXOC3L1, FAAH, FAF2, FAM124B, FAM161A, FAM221B, FAM47A, FANCF, FASTKD2, FAT4, FBXL20, FBXW10, FCGR2B,
FGF12, FMO5, FNTA, FOXRED2, FYCO1, GADD45GIP1, GARNL3, GFRA1, GJA3, GJC1, GOLGA7, GOLM2, GPBP1, GPR15, GRHL3, GSK3B, GULP1, HAPLN1, HAUS6, HBP1, HDAC9, HERC1, HSD17B13, HTR2C, IGF1,
IL1RAPL2, INO80D, IQUB, ITIH5, IZUMO4, KAT14, KCNK13, KIDINS220, KLHL35, KNL1, LARGE2, LIN28B, LIN9, LMNA, LOC100505478, LOC102723899, LRRC28, LRRC63, LRRCC1, LSM12, LSM8, MAST2, MASTL, MCMBP, MDGA1,
MED26, METTL4, MIDEAS, MN1, MRPS10, MSI2, MSS51, MTPAP, MTREX, MYH7B, MYH9, MYO16, NEK7, NHSL2, NONO, NPHS2, NR2E3, NRXN1, NTM, NUP214, NXT2, PAMR1, PANK4, PCDH8, PCDHGC4,
PDGFRL, PIBF1, PICALM, PIK3CD, PIRT, PLEKHH2, PLXNB3, PNPT1, PPM1D, PRELID3A, PRPF4, PTCH1, RANGAP1, RASEF, RASGRP1, RNF38, RO60, RTL3, SAMD5, SCN1A, SCYL2, SDR9C7, SEMA4F, SERPINI1, SETD3,
SLC19A2, SLC26A2, SLC2A13, SLC30A8, SLC36A4, SLCO4C1, SLFNL1, SLX4, SMARCA5, SNAP25, SNED1, SORCS1, SPATA9, SPICE1, SPON2, SRBD1, SRD5A1, SRGAP2, SRP54, ST13, STK36, STRBP, SV2C, SYT1, TAF5,
TAX1BP1, TBC1D24, TCF19, TENT5A, TGM5, THRA, TMCC3, TMEM107, TMEM239, TMEM278, TMEM39A, TMEM89, TNRC6B, TOX3, TPK1, TRAPPC6B, TRIP11, TTC12, TTC7A, UBE2D2, UBE2K, VGLL3, VPS26C, WDR27, WDR5B,
WHAMM, XAF1, YPEL4, ZBTB43, ZC3H4, ZFAND6, ZNF25, ZNF316, ZNF32, ZNF354C, ZNF410, ZNF667, ZNF711, ZNF750, ZNF786, ZSCAN10

Decreased expression (235):
RBM10, ADNP2, CFAP221, MCCC2, ADAM23, CCDC82, NUP210L, MTUS2, FAM3A, SCUBE3, SHISA9, AFG2A, PSMD9, COL26A1, PTDSS2, B3GAT1, CEP170, ATAD2, ZNF317, CHERP, ING5, KLHL30, DOK7, IL22RA2, SCN2B,
SPHKAP, ATP6V1B2, GPR171, TOM1L2, CDK16, NMT2, KLHL11, SLC18A2, AGPAT5, BMP5, GPAT2, FOXJ3, MECOM, ZBTB11, SLC7A11, TCHHL1, RREB1, ICA1L, CAPSL, KDM5C, GASK1B, NRM, EXOSC3, CRISPLD2, DUSP19,
TRARG1, CHFR, ANO1, CRISP1, GARIN3, BARHL2, KCNA4, UBE2R2, GPR6, PLSCR1, HSPA13, CEMIP2, TMEM209, COL6A5, NR2F2, PISD, AMER3, GARIN5A, HLA-DMA, AKAP3, MAP3K12, CHIT1, ENAM, MYO18B, HOXD3,
TM4SF1, ZNF213, ONECUT1, CDH7, ARL2, DLGAP2, REST, HIF3A, ANGPTL2, NFKBIA, ACCS, EFCAB11, PMCH, METTL24, ZNF318, AQP4, VCF1, FANCD2OS, F2RL2, TUBGCP6, CRYBG2, UQCC1, LGI3, PML, HS3ST6,
MYCBP2, NCOR1, RNF152, CCNYL1, KRI1, ACOT12, ETF1, AFAP1L2, CPVL, MAP3K2, OSR2, GAS2L2, ZNF583, CTR9, GGN, NUDT17, TTC5, ANKIB1, RASSF10, ZYG11B, PALS2, PHACTR2, DCN, ZBTB1, VPS13B,
IGF2BP2, CCDC110, KCNV2, GNB5, ZW10, SMIM20, ASPNAT, SYS1, TBC1D21, BCAS1, CRH, FCN1, ZNF148, BDKRB2, MMD2, KCNT2, INCENP, NAA50, ERICH2, FADS2, PAK6, RFX8, MRGPRG, PCDH9, MARCHF11,
SLC12A9, PRKD3, TRIB2, NUMA1, OLFML2A, ZNF286A, ARHGAP12, STAMBPL1, TUBB6, MCTP1, INTS2, PLXDC2, ADPRHL1, CHST9, HOMEZ, PHF12, DAPL1, CCDC66, OSGEPL1, NEGR1, PHF21A, COXFA4L2, ANKRD37, ODF1, ELOVL1,
TEX22, TMCO6, RNF216, ZDHHC7, P2RX3, SF3B2, NLK, TENT4A, DNASE2, UBLCP1, ZNF536, LPGAT1, ELMOD3, GRIA2, TGFBRAP1, ADAM32, LEPR, NTF3, GJC3, PRRG3, MARCO, GMCL1, MIER1, FLNB, TRIM66,
UMPS, AGPAT3, PLOD1, OSMR, TGM6, TATDN3, CYP4A11, SMCO3, NAT10, SLC46A2, CREBRF, SLC1A2, TLCD4, WASHC3, URGCP, ADAMTS16, TAF7, SETX, INIP, DUSP5, NECTIN3, GNA14, STT3A, SHE, CATSPERG,
DSC3, FOXL2, GJD2, VKORC1L1, RBSN, EDAR, ADAMTS20, APOO, NUP155, SPRY3
